# LJP005 PC3 24H-NVP-AEW541-10

Organism: Homo sapiens
Source: Enrichr library LINCS L1000 Chem Pert
Set type: genes differentially expressed after treatment with a drug or compound
Resource: https://clue.io/

Up-regulated or higher (42):
GATA6, UCP2, LDLR, ACAT2, FADS1, ME1, FDFT1, CITED2, KLK10, MSMB, TFF3, FDPS, TCF7L2, IGFBP2, HMGCS1, ST6GAL1, INSIG1, MSMO1, GULP1, PIK3C2B, MEIS2, ANXA3, CYP1A1, SQLE, FASN,
DHCR24, CCNB2, HSPA6, CHST15, DHCR7, SLC5A6, IDI1, RAPGEF5, EFNB2, ALCAM, SMCO4, CYP51A1, NSDHL, SC5D, TIMP1, KLK11, OPN3

Down-regulated or lower (32):
- SLC4A4 (solute carrier family 4 member 4)
- MT1M (metallothionein 1M)
- SPATS2L (spermatogenesis associated serine rich 2 like)
- POSTN (periostin)
- MT1F (metallothionein 1F)
- ID4 (inhibitor of DNA binding 4)
- PLOD2 (procollagen-lysine,2-oxoglutarate 5-dioxygenase 2)
- MARCKS (myristoylated alanine rich protein kinase C substrate)
- CA12 (carbonic anhydrase 12)
- TENT5A (terminal nucleotidyltransferase 5A)
- AQP3 (aquaporin 3 (Gill blood group))
- HOMER1 (homer scaffold protein 1)
- UBE2E3 (ubiquitin conjugating enzyme E2 E3)
- NT5DC2 (5'-nucleotidase domain containing 2)
- RPL37A (ribosomal protein L37a)
- ST3GAL5 (ST3 beta-galactoside alpha-2,3-sialyltransferase 5)
- KRT5 (keratin 5)
- CXCL14 (C-X-C motif chemokine ligand 14)
- CXADR (CXADR cell adhesion molecule)
- MT1E (metallothionein 1E)
- BEX3 (brain expressed X-linked 3)
- CBR3 (carbonyl reductase 3)
- SFN (stratifin)
- JADE2 (jade family PHD finger 2)
- NRIP1 (nuclear receptor interacting protein 1)
- TNC (tenascin C)
- FKBP11 (FKBP prolyl isomerase 11)
- PKP1 (plakophilin 1)
- TNFAIP6 (TNF alpha induced protein 6)
- SDC2 (syndecan 2)
- ID1 (inhibitor of DNA binding 1)
- VAV3 (vav guanine nucleotide exchange factor 3)
